Organism: Homo sapiens
Source: Enrichr library LINCS L1000 Chem Pert
Set type: genes differentially expressed after treatment with a drug or compound
Resource: https://clue.io/

Up-regulated or higher (121):
- SPPL2B (signal peptide peptidase like 2B)
- SLC38A7 (solute carrier family 38 member 7)
- IGFBP1 (insulin like growth factor binding protein 1)
- HHLA1 (HHLA1 neighbor of OC90)
- APC2 (APC regulator of Wnt signaling pathway 2)
- ATAD2 (ATPase family AAA domain containing 2)
- EPOR (erythropoietin receptor)
- BCR (BCR activator of RhoGEF and GTPase)
- DTL (denticleless E3 ubiquitin protein ligase adapter)
- COL8A1 (collagen type VIII alpha 1 chain)
- BIRC2 (baculoviral IAP repeat containing 2)
- PLXNB1 (plexin B1)
- WASHC3 (WASH complex subunit 3)
- CDC40 (cell division cycle 40)
- HHEX (hematopoietically expressed homeobox)
- FLJ42627 (uncharacterized LOC645644)
- POP5 (POP5 ribonuclease P/MRP subunit)
- ACYP2 (acylphosphatase 2)
- ADAM23 (ADAM metallopeptidase domain 23)
- ADH5 (alcohol dehydrogenase 5 (class III), chi polypeptide)
- RFPL2 (ret finger protein like 2)
- CCDC22 (CCC complex scaffolding subunit CCDC22)
- ASIC2 (acid sensing ion channel subunit 2)
- ZC3H7B (zinc finger CCCH-type containing 7B)
- CPD (carboxypeptidase D)
- CD28 (CD28 molecule)
- ERG (ETS transcription factor ERG)
- ERAL1 (Era like 12S mitochondrial rRNA chaperone 1)
- RETREG2 (reticulophagy regulator family member 2)
- DPYSL3 (dihydropyrimidinase like 3)
- CIB2 (calcium and integrin binding family member 2)
- FAM149B1 (family with sequence similarity 149 member B1)
- FGA (fibrinogen alpha chain)
- RPA2 (replication protein A2)
- MNAT1 (MNAT1 component of CDK activating kinase)
- TMEM258 (transmembrane protein 258)
- HEMK1 (HemK methyltransferase 1, mitochondrial release factors N(5)-glutamine)
- DNAH17 (dynein axonemal heavy chain 17)
- CAT (catalase)
- PLS1 (plastin 1)
- GET1 (guided entry of tail-anchored proteins factor 1)
- BCKDK (branched chain keto acid dehydrogenase kinase)
- SLC30A10 (solute carrier family 30 member 10)
- FOXRED2 (FAD dependent oxidoreductase domain containing 2)
- GTF2H3 (general transcription factor IIH subunit 3)
- SRGN (serglycin)
- CFHR4 (complement factor H related 4)
- NKAPD1 (NKAP domain containing 1)
- PRDX6 (peroxiredoxin 6)
- DTX3 (deltex E3 ubiquitin ligase 3)
- CASKIN2 (CASK interacting protein 2)
- SMNDC1 (survival motor neuron domain containing 1)
- AASS (aminoadipate-semialdehyde synthase)
- CCDC144A (coiled-coil domain containing 144A)
- GNB5 (G protein subunit beta 5)
- ARHGEF6 (Rac/Cdc42 guanine nucleotide exchange factor 6)
- CAPRIN1 (cell cycle associated protein 1)
- ACTN2 (actinin alpha 2)
- SOD2 (superoxide dismutase 2)
- FBXW10B (F-box and WD repeat domain containing 10B)
- SPINK2 (serine peptidase inhibitor Kazal type 2)
- DHRS2 (dehydrogenase/reductase 2)
- RNASEH2A (ribonuclease H2 subunit A)
- PRB1 (proline rich protein BstNI subfamily 1)
- CHD1L (chromodomain helicase DNA binding protein 1 like)
- CD81 (CD81 molecule)
- ERC2 (ELKS/RAB6-interacting/CAST family member 2)
- CHRDL1 (chordin like 1)
- ANKRD12 (ankyrin repeat domain 12)
- SQLE (squalene epoxidase)
- MELK (maternal embryonic leucine zipper kinase)
- GADD45B (growth arrest and DNA damage inducible beta)
- CBLL1 (Cbl proto-oncogene like 1)
- PPP1R14B (protein phosphatase 1 regulatory inhibitor subunit 14B)
- CCL25 (C-C motif chemokine ligand 25)
- CST8 (cystatin 8)
- ENSA (endosulfine alpha)
- SIKE1 (suppressor of IKBKE 1)
- NAXD (NAD(P)HX dehydratase)
- CEBPB (CCAAT enhancer binding protein beta)
- RPL18 (ribosomal protein L18)
- AMZ2 (archaelysin family metallopeptidase 2)
- SLC29A1 (solute carrier family 29 member 1 (Augustine blood group))
- PODXL (podocalyxin like)
- ARHGAP11A (Rho GTPase activating protein 11A)
- GPC1 (glypican 1)
- SLC22A1 (solute carrier family 22 member 1)
- CDHR1 (cadherin related family member 1)
- ALDOB (aldolase, fructose-bisphosphate B)
- ELAVL1 (ELAV like RNA binding protein 1)
- KDM4B (lysine demethylase 4B)
- BCL10 (BCL10 immune signaling adaptor)
- APEH (acylaminoacyl-peptide hydrolase)
- CNTN1 (contactin 1)
- DICER1 (dicer 1, ribonuclease III)
- PLSCR2 (phospholipid scramblase 2)
- FRS3 (fibroblast growth factor receptor substrate 3)
- SLC3A2 (solute carrier family 3 member 2)
- CLEC4A (C-type lectin domain family 4 member A)
- CDC42EP1 (CDC42 effector protein 1)
- CEP104 (centrosomal protein 104)
- ERLIN1 (ER lipid raft associated 1)
- SMC1A (structural maintenance of chromosomes 1A)
- GPR22 (G protein-coupled receptor 22)
- PLXNA1 (plexin A1)
- CLEC11A (C-type lectin domain containing 11A)
- C5 (complement C5)
- GYG1 (glycogenin 1)
- EP300 (EP300 lysine acetyltransferase)
- GRN (granulin precursor)
- JPT2 (Jupiter microtubule associated homolog 2)
- PLXDC1 (plexin domain containing 1)
- CLN3 (CLN3 lysosomal/endosomal transmembrane protein, battenin)
- SSTR3 (somatostatin receptor 3)
- CRTAP (cartilage associated protein)
- RFX1 (regulatory factor X1)
- SRC (SRC proto-oncogene, non-receptor tyrosine kinase)
- FOXC2 (forkhead box C2)
- MTHFD2 (methylenetetrahydrofolate dehydrogenase (NADP+ dependent) 2, methenyltetrahydrofolate cyclohydrolase)
- IGHM (immunoglobulin heavy constant mu)
- HSPH1 (heat shock protein family H (Hsp110) member 1)

Down-regulated or lower (41):
OR10J1, ID4, CDKL3, NRP1, NOS2, YRDC, IARS2, LHCGR, HUNK, FBLN2, HUS1, NRIP3, TBC1D16, CD8B, XBP1, GABBR2, CDC14B, GATA3, ATXN10, COL2A1, PPID, PSMD9, KIAA0319L, NFIL3, H2BC5,
OPLAH, KLHL22, PPIA, ENPP1, PLEKHH3, GNL3L, CBR3, IL16, NHLRC2, NPR2, BABAM2, CNR1, PPFIBP2, PTPN13, DDR2, RAB31

Gene set: CPC002 HA1E 6H-capsazepine-10.0
